CPC006 NCIH508 6H-mw-ras12-10.0
Homo sapiens, Enrichr library LINCS L1000 Chem Pert

Set type: genes differentially expressed after treatment with a drug or compound
Resource: https://clue.io/

Up-regulated or higher (137):
- ABCA1 (ATP binding cassette subfamily A member 1)
- ABCD3 (ATP binding cassette subfamily D member 3)
- ABCE1 (ATP binding cassette subfamily E member 1)
- ACAA2 (acetyl-CoA acyltransferase 2)
- ACOT9 (acyl-CoA thioesterase 9)
- ADCYAP1 (adenylate cyclase activating polypeptide 1)
- ADH5 (alcohol dehydrogenase 5 (class III), chi polypeptide)
- AKAP13 (A-kinase anchoring protein 13)
- ANKRD12 (ankyrin repeat domain 12)
- ARHGEF16 (Rho guanine nucleotide exchange factor 16)
- ARHGEF3 (Rho guanine nucleotide exchange factor 3)
- ARID1A (AT-rich interaction domain 1A)
- ASB4 (ankyrin repeat and SOCS box containing 4)
- ASRGL1 (asparaginase and isoaspartyl peptidase 1)
- ATP8A1 (ATPase phospholipid transporting 8A1)
- ATXN1 (ataxin 1)
- B9D2 (B9 domain containing 2)
- BRCA2 (BRCA2 DNA repair associated)
- C1QA (complement C1q A chain)
- C1QB (complement C1q B chain)
- C5 (complement C5)
- CA3 (carbonic anhydrase 3)
- CACNG5 (calcium voltage-gated channel auxiliary subunit gamma 5)
- CALU (calumenin)
- CAPG (capping actin protein, gelsolin like)
- CAPZA2 (capping actin protein of muscle Z-line subunit alpha 2)
- CARMIL1 (capping protein regulator and myosin 1 linker 1)
- CASKIN2 (CASK interacting protein 2)
- CCND2 (cyclin D2)
- CCR9 (C-C motif chemokine receptor 9)
- CD81 (CD81 molecule)
- CDHR1 (cadherin related family member 1)
- CEP72 (centrosomal protein 72)
- CFH (complement factor H)
- CLCNKB (chloride voltage-gated channel Kb)
- CLN3 (CLN3 lysosomal/endosomal transmembrane protein, battenin)
- CREM (cAMP responsive element modulator)
- CRY2 (cryptochrome circadian regulator 2)
- CYP2R1 (cytochrome P450 family 2 subfamily R member 1)
- DBH (dopamine beta-hydroxylase)
- DDX28 (DEAD-box helicase 28)
- DDX31 (DEAD-box helicase 31)
- DDX4 (DEAD-box helicase 4)
- DICER1 (dicer 1, ribonuclease III)
- DNAJC9 (DnaJ heat shock protein family (Hsp40) member C9)
- DPM2 (dolichyl-phosphate mannosyltransferase subunit 2, regulatory)
- DPYSL3 (dihydropyrimidinase like 3)
- DTL (denticleless E3 ubiquitin protein ligase adapter)
- DTX2 (deltex E3 ubiquitin ligase 2)
- EHD3 (EH domain containing 3)
- ENDOU (endonuclease, poly(U) specific)
- EP300 (EP300 lysine acetyltransferase)
- EPOR (erythropoietin receptor)
- EPS8L1 (EPS8 signaling adaptor L1)
- ERGIC3 (ERGIC and golgi 3)
- ERLIN1 (ER lipid raft associated 1)
- ESR1 (estrogen receptor 1)
- ETV2 (ETS variant transcription factor 2)
- GOLGA2 (golgin A2)
- HCK (HCK proto-oncogene, Src family tyrosine kinase)
- HDGFL3 (HDGF like 3)
- HEBP1 (heme binding protein 1)
- HEMK1 (HemK methyltransferase 1, mitochondrial release factors N(5)-glutamine)
- HLF (HLF transcription factor, PAR bZIP family member)
- HLTF (helicase like transcription factor)
- HNF4G (hepatocyte nuclear factor 4 gamma)
- HNRNPA3 (heterogeneous nuclear ribonucleoprotein A3)
- HOMER2 (homer scaffold protein 2)
- HSP90B1 (heat shock protein 90 beta family member 1)
- HSPH1 (heat shock protein family H (Hsp110) member 1)
- HTR5A (5-hydroxytryptamine receptor 5A)
- IFI44L (interferon induced protein 44 like)
- IFNW1 (interferon omega 1)
- IGHM (immunoglobulin heavy constant mu)
- IL17RC (interleukin 17 receptor C)
- IMPG1 (interphotoreceptor matrix proteoglycan 1)
- INO80B (INO80 complex subunit B)
- ITGA4 (integrin subunit alpha 4)
- IVD (isovaleryl-CoA dehydrogenase)
- JPT2 (Jupiter microtubule associated homolog 2)
- KCNK5 (potassium two pore domain channel subfamily K member 5)
- KIF15 (kinesin family member 15)
- KLHL20 (kelch like family member 20)
- KLK8 (kallikrein related peptidase 8)
- LAP3 (leucine aminopeptidase 3)
- LOC100170939
- LOC145678
- MAP2K2 (mitogen-activated protein kinase kinase 2)
- MAP4K5 (mitogen-activated protein kinase kinase kinase kinase 5)
- MEIS3P1 (Meis homeobox 3 pseudogene 1)
- MELK (maternal embryonic leucine zipper kinase)
- MPP3 (MAGUK p55 scaffold protein 3)
- MTMR7 (myotubularin related protein 7)
- NABP1 (nucleic acid binding protein 1)
- NBR1 (NBR1 autophagy cargo receptor)
- NCR3 (natural cytotoxicity triggering receptor 3)
- NOTCH1 (notch receptor 1)
- NOX4 (NADPH oxidase 4)
- NPAS2 (neuronal PAS domain protein 2)
- NPR2 (natriuretic peptide receptor 2)
- NR3C1 (nuclear receptor subfamily 3 group C member 1)
- OSBPL7 (oxysterol binding protein like 7)
- PCLAF (PCNA clamp associated factor)
- PCNX1 (pecanex 1)
- PKP3 (plakophilin 3)
- PLPBP (pyridoxal phosphate binding protein)
- PNOC (prepronociceptin)
- PNP (purine nucleoside phosphorylase)
- PPFIBP2 (PPFIB scaffold protein 2)
- PPIA (peptidylprolyl isomerase A)
- PRG4 (proteoglycan 4)
- PSMA7 (proteasome 20S subunit alpha 7)
- PTK2B (protein tyrosine kinase 2 beta)
- PTPN22 (protein tyrosine phosphatase non-receptor type 22)
- RACGAP1 (Rac GTPase activating protein 1)
- RBMX (RNA binding motif protein X-linked)
- REEP5 (receptor accessory protein 5)
- RHAG (Rh associated glycoprotein)
- RPAP1 (RNA polymerase II associated protein 1)
- RPL28 (ribosomal protein L28)
- SH3BP5 (SH3 domain binding protein 5)
- SMYD3 (SET and MYND domain containing 3)
- STUM (stum, mechanosensory transduction mediator homolog)
- SUB1 (SUB1 regulator of transcription)
- SYNGR3 (synaptogyrin 3)
- TAFAZZIN (tafazzin, phospholipid-lysophospholipid transacylase)
- TIMP3 (TIMP metallopeptidase inhibitor 3)
- TRIM13 (tripartite motif containing 13)
- UBQLN2 (ubiquilin 2)
- UBR5 (ubiquitin protein ligase E3 component n-recognin 5)
- ULK2 (unc-51 like autophagy activating kinase 2)
- VAV3 (vav guanine nucleotide exchange factor 3)
- XK (X-linked Kx blood group antigen, Kell and VPS13A binding protein)
- YWHAQ (tyrosine 3-monooxygenase/tryptophan 5-monooxygenase activation protein theta)
- ZNF148 (zinc finger protein 148)
- ZNF232 (zinc finger protein 232)
- ZNF783 (zinc finger protein 783)

Down-regulated or lower (69):
SYPL1, DCPS, CD59, EFCAB14, BFAR, GABRA4, CCDC33, EPB41L1, DDB2, BEX4, SMNDC1, HAND2, HROB, NUS1P3, OXA1L, CYB561D2, NPRL2, DAXX, SINHCAF, COPS8, DDX3X, EED, ASPH, FGFR2, IFNA2,
C9, ALOX5AP, C2CD2, ATXN7L1, FGF18, AASDHPPT, EIF1, FAM13A, HIKESHI, ASS1, C14orf93, ICAM3, GATA3, BABAM2, PRKACA, CIITA, ACRV1, BAD, DCP1A, CCDC40, STAT5B, ARF1, ATRX, DCK, ADRB3,
RECK, RXYLT1, TIMM17B, CHRNG, CYP2A7, GGA1, JADE2, BTC, CRB1, MAPKAPK2, CCDC25, ARHGAP35, HK3, ZMYM2, CRYZL1, ELAVL4, AP3S2, COASY, CDC73
